Organism: Homo sapiens
Source: Enrichr library RNAseq Automatic GEO Signatures Human
Set type: genes differentially expressed between conditions of a GEO RNA-seq study

Up-regulated or higher (250):
AAK1, ABCC1, ACLY, ACO1, AFG2A, AKR1B10, ALDH1A3, ALDH1B1, ALKBH8, AMFR, AMOT, ASCC3, ASNS, ATP6V0D1, ATP6V1E2, BAZ1A, BEST1, BIRC3, C10orf90, CANX, CAPN3, CCT6A, CD22, CDC25A, CDC6,
CDCA2, CDK12, CDKN1A, CENPE, CHD1, CHST6, CITED1, CLASP1, CLCN5, CLTC, COL9A1, CRYBG3, CTNNA1P1, CTR9, CXCL8, CYB5R1, CYP51A1, DAAM1, DDX6, DHCR24, DHRS7, DHX9, DNAH9, DNAJA1, DNAJB11,
DNAJC3, DNTTIP2, DOLK, DSTYK, DUSP2, DYDC2, EGF, EGR1, EGR2, EMC3, EP300, EPHX1, ESYT3, EXO1, FABP5, FAM86DP, FCRLA, FKBP5, FRYL, FTH1, FTL, FUS, GALK2, GALNT1, GAPVD1,
GARS1, GBF1, GEMIN5, GFPT2, GRAMD1B, GREB1, GSPT1, GSR, H2BC18, HIPK2, HJURP, HK2, HMGCR, HMGCS1, HMMR, HMOX1, HNRNPAB, HNRNPU, HOMER1, HSP90AA1, HSPA2, HSPA4, HSPA5, HSPH1, HYOU1,
ICAM1, IGF2R, IL12RB2, IL6R, ITGA5, ITGA6, ITIH5, ITIH6, ITPR2, JUN, KDM5B, KIDINS220, KIF1B, KIF20B, KIF21A, KLHL27, KRT27, LAD1, LAMA4, LARP1, LCP1, LDHB, LDLR, LGALS3, LGI3,
LGMN, LIF, LMAN2L, LNP1, LYN, MACO1, MAK16, MANEAL, MANF, MAP1B, MCC, MCM6, MDM2, MEIOSIN, MGA, MLANA, MMACHC, MSH6, NAV1, NDUFAF1, NFATC2, NOL8, NOP56, NOP58, NPL,
NQO1, NRIP3, NSDHL, NSG1, NT5DC2, NUP188, ODC1, OGA, P4HA2, PAFAH1B2, PCDHGA1, PCDHGC3, PDIA3, PDIA4, PFKFB2, PHYH, PIK3R3, PIMREG, PIR, PPIF, PPP1R9A, PPP6R3, PRR13, PSMD1, PSMD12,
PSMD14, PSME4, PTGFRN, RAB11FIP4, RANBP2, RARS1, RASEF, RBM12, RDH11, RELL1, RIF1, RIMKLB, RLBP1, RPLP0P2, RPN1, RTN4IP1, S100B, SASH1, SCD, SCRN1, SEPHS2, SERPINA3, SERPINB2, SESN2, SETX,
SFPQ, SHROOM4, SLAMF7, SLC13A3, SLC35F2, SLC7A1, SLC7A8, SMAD9, SNRNP40, SORD, SPAG9, SPATA31A6, SPRING1, SQLE, SRXN1, STAT1, STIP1, SURF4, TBC1D7, TCAF1, TIGD6, TIPIN, TLCD1, TMT1B, TMX2,
TOR1AIP2, TPI1P2, TRAF1, TRIM16, TRIM16L, TRIP12, TSPAN33, TTC28, TXNDC5, TYW1, UBC, UCK2, UGDH, UGGT1, USB1, USP31, USP47, VPS41, WDR43, WI2-1896O14.1, XBP1, XYLT1, YWHAG, ZNF611, ZNF697

Down-regulated or lower (250):
A2M, AADACP1, ABCC5, AC024560.3, ACYP1, ADAMTSL1, ADRA1B, AHSA2P, AJUBA, AMIGO2, ANKRD10, ANXA1, AP000769.1, AP003068.18, APOBEC3C, APOBEC3F, APOBEC3G, AQP1, ARGLU1, ARHGAP23, ARHGEF28, ARL4C, ASB9, ATAT1, ATF7IP2,
ATP1B1, BDNF, BEX1, BHLHE40, C12orf76, C16orf54, C1orf226, CACNA2D4, CACNG6, CALCOCO1, CAMLG, CAV1, CAVIN2, CCDC68, CCDC80, CCN3, CCT6A3P, CD9, CDCA7L, CH17-258A22.4, CH17-472G23.4, CLDN11, CMTM3, COL10A1, COL12A1,
CPA4, CPNE1, CRIM1, CRYAB, CSRNP1, CTD-2514C3.1, CTDSPL, CTLA4, CYP24A1, CYTH3, DBNDD2, DCLK1, DDTL, DDX17, DENND3, DNAJC22, DPYSL2, DYNLT2, EFHC1, EHD3, EID2B, ERV3-1, EZH1, F13A1, F2R,
F2RL3, FAM156A, FAM167A, FAM167B, FAM218A, FAM229A, FGF1, FMC1, FN1, FOSB, FOXB1, FOXN3, FSD2, GABBR1, GBP2, GJA5, GMFG, GNG11, GNG2, GOLGA8B, GON7, HCG27, HERC2P2, HERC2P3, HES1,
HEY1, HNRNPA1P46, IL11, ING4, ITGA1, ITGA10, KCND3, KHDC1, KHDC4, KIAA1614, KISS1, KLF13, KLF9, KLRC2, KRT80, L1CAM, L3MBTL1, LAPTM5, LETMD1, LRRK1, LTA4H, LUC7L3, LY6G5B, MAL, MAMDC2,
MAP2K6, MATN2, METTL17, METTL3, MKRN3, MYADM, MYEOV, MYLIP, MYOF, NBPF8, NEDD9, NMNAT2, NR2F1, NR4A2, NSUN5P1, NTM, NUAK1, OLR1, OR10Y1P, OXTR, PARP6, PDE1C, PDE4B, PDE5A, PDGFB,
PDGFRB, PDLIM5, PDPR, PEAR1, PECAM1, PHYKPL, PKD1L2, PLB1, PLCXD3, PLEKHS1, PMEPA1, PPME1, PPP1R3E, PRR5L, PTGS1, PTPN12, PTPRN2, RBMS2, RDM1, RFXAP, RGS5, RNPC3, RP1-152L7.5, RP11-111M22.2, RP11-435I10.3,
RP11-484L7.2, RPL32P3, RPL39, RSRP1, RTL3, RXRB, S100A4, SAT1, SCGB3A2, SCN5A, SDK1, SERPINB1, SERPINE2, SERTAD4, SETD6, SFRP1, SGCA, SH3YL1, SHFL, SIK1, SLC12A8, SLC25A37, SLC25A5P1, SLC35E2B, SPRY1,
SPRYD4, STAC, SYT15, SYTL5, TBC1D8, TCTA, TES, TGM2, THBS1, TIGD7, TMED4, TMEM116, TMEM42, TMEM80, TMSB4X, TMT1A, TNFAIP3, TNFRSF21, TNFSF15, TP53INP2, TPM1, TPM4, TRIM52, TRIM6, TSC22D3,
TSGA10, TSPYL4, TTC31, TTC32, USP49, VAMP1, VAMP2, VAT1L, VCAN, VEGFC, VSTM1, WBP2NL, WDR27, ZFC3H1, ZNF169, ZNF185, ZNF251, ZNF331, ZNF33B, ZNF488, ZNF512, ZNF559-ZNF177, ZNF606, ZNF773, ZNF789

Gene list: Plk1 Correlate Melanoma Modulations GSE159095 2
Study: GSE159095
